Organism: Homo sapiens
Source: CM4AI KOLF21J CRISPRi Gene Perturbation Atlas, Harmonizome

Up-regulated genes (208):
AACS, ACKR1, ACP4, ACY3, ADAT3, ADRB1, AKR1B15, AKR1C2, ALOXE3, ANO3, APOA2, ARFGEF1, AZGP1, BMP2, BMP3, BRI3, BSPH1, C1QTNF9B, C20orf202, C8orf48, C8orf90, C9, C9orf50, CAMK2D, CASP7,
CBLC, CBLIF, CD19, CD70, CDH5, CFAP119, CFAP276, CFAP65, CFHR3, CHRM1, CHRNB3, CLEC14A, CLEC18B, CLNK, COQ8A, COX6A2, CPLX1, CRY1, CSAG1, CTSZ, CXCL13, CYP3A43, CYP46A1, CYP4A11, CYS1,
DCTN3, DDX4, DEPDC4, DNAAF3, DNAH12, EIF3M, EML3, EN2, EPYC, EXOC1L, F2, FAM3D, FAM90A26, FAU, FHDC1, FLCN, FMNL1, FOXR1, FSHR, GAL3ST2, GDPD3, GJB5, GLRA3, GLT6D1, GNL2,
GOLGA6L4, GRP, H2BC26, HAO2, HYAL2, IDO2, IL16, IL17B, IL40, ING4, ITPA, KCNC1, KLF13, KLF17, KLK5, KMT5A, KRT222, LAMB1, LBX2, LGR5, LIX1, LOC124904411, LORICRIN, LRRC63, LY6G5C,
LY6L, MAGEB3, MC1R, METTL26, MGAM2, MNX1, MOG, MRLN, MS4A4A, MSMP, MT1A, MYOM2, MZB1, NDUFA5, NIF3L1, NKTR, NLRP9, NOP10, NPFF, NUDT5, OCM, OPRK1, OR2A25, OR2H2, OR51M1,
OR56A3, OR5P3, OXT, PADI4, PARP15, PCDHB7, PCDHGB5, PDCD5, PDILT, PEAK3, PENK, PKDREJ, PLPP1, POLR1A, POR, PPP1R14C, PPP1R14D, PRDX2, PRR22, PSD2, PSMD8, PTK6, PTMA, QRSL1, RFFL,
RHCG, RIIAD1, RIMBP2, RNASE7, ROPN1, RPA4, RPL14, RPL6, SCG2, SCN10A, SELE, SERINC4, SFRP5, SIRPB2, SLC10A6, SLC22A11, SLC6A3, SLC6A4, SLFN12L, SMIM45, SOSTDC1, SOX1, SOX18, SPRR2F, SRRM5,
STMND1, SUPT20HL1, TAS1R2, TAS2R10, TAS2R3, TFB1M, TMEM26, TMEM38A, TMEM95, TNFRSF6B, TPPP, TRIM7, TRIM77, TRPV5, TSHZ1, TYR, UBA52, UCHL1, UCP1, UPK1B, UQCRFS1, USP9X, VCX3B, VSIR, WDHD1,
WFDC1, WFDC13, WIZ, XKR3, XNDC1N, ZFR2, ZNF22, ZNF597

Silenced gene: TBKBP1
